Organism: Homo sapiens
Source: CM4AI KOLF21J CRISPRi Gene Perturbation Atlas, Harmonizome

Up-regulated genes (230):
OR5P2 ATMIN MS4A8 PRUNE2 TPBGL TCP10L CBLIF METTL16 BCL11A ABCA4 TRAT1 LRP8 ZNF200 ITIH2 UBE2NL EMCN BNC1 GIGYF2 RNF183 PRSS22 OR2L3 HAO2 MAGEA12 LACTB SLC39A4
PTGS2 ENDOU S100B LAMP5 CRTAM HCCS SMIM22 IL22RA2 UBE2G2 VTCN1 ARHGAP40 MCHR2 EIF4E1B SYNGR4 SCO1 TIGIT COXFA4L2 FGF6 C20orf204 TDRD9 PARP3 WEE2 HCST BAAT GABRA4
AGAP2 CDIPT TMPRSS6 TFG OSGIN2 TAS2R5 MAGEA2 GNG8 CSTL1 SVIP ZNF99 RSRC2 HBA2 KCNK9 OR2J1 CD5 ACE2 C3orf80 CNTN6 SLC22A11 EVPL CDRT4 NXPE2 NFE2 GLYATL3
LEMD1 GFRA3 FBXW10 HHLA2 C2orf78 ASB10 OR2A1 SLC44A3 IGFL3 WFDC6 PDGFRL HOATZ PIGZ VN1R2 IL21 SPOCK2 ZNF593OS ARMH3 SMIM43 PIGA TEX36 CST9L CDHR5 KRT15 EEF1AKMT2
PPP1R3C XRN2 SCNN1G WRN LOC107986837 ASB17 DDN GOLGA8R BROX ANKRD22 IFRD2 NECTIN4 LIPJ C2CD4A AMN GALNT12 RPAIN TRIM42 DRC5 MSMP PRSS41 PLEKHA6 TNFSF14 STYXL2 CD8B2
SPACA1 RTL5 FGF10 ACOT4 PRL FCAR APOBEC1 AKR1C2 AKR7A3 IDO2 NCF1 SLFN14 AMDHD1 SYTL4 ADGRG3 ARL5C PXDC1 CATSPER3 PPP2R5C MAB21L2 IL31RA CRACDL NR0B1 NEURL2 UGT1A1
PLA2G2C TAL2 DENND5B CCNB3 TNFRSF6B GOLT1B CLEC1A ZC3H11B KL ZNF80 RXRG IDH3G AIFM3 LYG1 DMP1 EPCIP SPRN ZNF561 SRARP BTNL9 C11orf91 NANOS3 SSX3 CSNK2A2IP OR2A12
DEXI SMIM23 FGL2 LRRIQ4 TCP11 C17orf58 HASPIN NMNAT3 PCDHGA11 SLC9C2 BFSP2 PGC CD19 HPD NFKBID CNTNAP5 SMPX ASIC4 EFL1 SHE LOC122526780 POTEI OR2J3 CYP2C19 C17orf113
MAF1 PI16 KIR3DL2 PHOSPHO1 WDR36 ZG16 ZNF496 DRD2 CLDN16 HAMP APOL3 CFAP184 DRGX FGR DNASE1L3 IL22RA1 CABP4 CABCOCO1 ZNF70 FAM216B NPR3 C13orf46 TRIR RNASE9 MTNAP1
SYNE3 ANKRD28 DNMT1 TCEA3 MGAT4D

Silenced gene: ZNF618
